# MYO5A

Organism: Homo sapiens
Source: Harmonizome dataset LINCS L1000 CMAP CRISPR Knockout Consensus Signatures
Set type: gene perturbation
Association: gene-gene associations by differential expression of gene A following perturbation of gene B
Measurement: gene expression by L1000 assay

myosin VA (heavy chain 12, myoxin). This gene is one of three myosin V heavy-chain genes, belonging to the myosin gene superfamily. Myosin V is a class of actin-based motor proteins involved in cytoplasmic vesicle transport and anchorage, spindle-pole alignment and mRNA translocation. The protein encoded by this gene is abundant in melanocytes and nerve cells. Mutations in this gene cause Griscelli syndrome type-1 (GS1), Griscelli syndrome type-3 (GS3) and neuroectodermal melanolysosomal disease, or Elejalde disease. Multiple alternatively spliced transcript variants encoding different isoforms have been reported, but the full-length nature of some variants has not been determined. [provided by RefSeq, Dec 2008] (NCBI Entrez Gene Database, 4644)

Increased expression (249):
DHRS2, SELENOP, SSBP2, BMP4, MAGEA3, PLA2G2A, CASP10, AKAP12, NR2F1, HOXB6, F13A1, S100P, MGP, TSPAN8, COL14A1, SORBS1, TMEM176B, MAGEA12, CFD, STON1, C7, MATN2, BHLHE41, NRCAM, TFPI,
AKR1C3, FABP4, GNAI1, AHNAK, TMEM100, CD163, MAFB, PCSK5, CD14, FCGBP, PAN2, FOXF1, IGF2BP3, COL15A1, LAMA2, CHGB, DMTF1, ACKR3, ACTC1, DES, GBP2, WASHC4, ANOS1, CFH, SPON1,
HS2ST1, NEFH, PPARG, IGF1, OSR2, SPINK1, PTPRN2, RHOBTB3, MTUS1, HOXC6, CLEC2B, DDR2, CCN2, CALCA, ACTG2, TBX3, F2RL1, PTCH1, NELL2, AKR1B10, LAMA4, MAN1A1, CTSC, AOPEP, TGFB3,
MXRA5, TCIM, LYZ, PDLIM3, PLN, CALB1, CRYBG3, SYNM, COLEC12, ITSN1, THBS4, RGS5, LAMB1, ABCG2, PELI2, CPE, MYRF, FERMT1, KLK8, CDCA4, FLNA, NLGN4X, WNT5A, KLK6, MFAP4,
COL5A2, A2M, SYT1, RARRES2, FGFR1, PDGFD, FHL1, PLSCR4, ZNF706, ZDHHC17, CXADR, CAV2, MYOF, SERPINA5, VCL, GASK1B, GOLGA8A, ADGRG2, WSB1, KHDRBS3, ID4, PIR, DMD, NPTX2, VNN1,
KLK10, SLIT2, MTMR11, CPVL, TCN1, CARHSP1, MAGEA1, EPHA3, TGFBR2, HOMER1, VSIG4, MYH11, OGN, SERINC5, HHEX, DKK2, WWTR1, KLF6, DPYSL3, CYP26B1, MDFIC, ITM2C, CD36, STAB1, UBR5,
CALCB, TRAM1, MS4A6A, GLT8D2, OGT, SEPTIN10, SULT1A1, TM9SF3, CYP3A5, POGLUT2, FBN1, HSPA6, SCNN1A, FAT4, OGA, PBX1, GCNT3, COL1A2, RBBP4, MPDZ, GRB14, IL6ST, TMEM230, DIXDC1, ARL14,
SOBP, CRISPLD2, NREP, MERTK, OPHN1, IQGAP2, PFKFB3, HSPB8, CFI, CTTN, CD93, PGAM1, SRPX2, AKR1C1, KLHL23, TRIM36, PCSK1, NKTR, LHFPL6, ADAM28, TMPRSS4, SFRP4, FUBP1, CDH5, ITGA6,
HSPG2, TCF21, ARGLU1, OLFML2B, NID1, FLRT2, VPS28, FILIP1L, NECTIN3, C1QTNF3, HOXB7, ZFC3H1, MMP2, CAVIN2, PTGIS, TAF9B, GAB2, FUT9, GAS1, SERPINB1, KANK2, PTGER2, HDAC1, ARFGEF1, ITM2A,
SLC12A2, CHRDL1, ARG2, KCTD12, PDPN, GLIPR1, SRSF1, AKR1C2, RAI2, SPARCL1, SPATA7, TFF2, AGPS, FERMT2, ERAP2, SORD, LPAR6, ALDH1A1, MXI1, DCHS1, FYN, VCAN, RTN2, AOC3

Decreased expression (249):
GNAS LTF CHI3L1 CA12 KRT5 HTRA1 TFPI2 LDOC1 MMP9 TIMM22 SRC PTGS2 S100A8 KRT14 NETO2 COCH NRGN BEX3 MICAL2 IFITM3 LAMP3 TSPYL5 GPNMB SFTPD JCHAIN
RGS4 KCNS3 CYP1B1 IGFBP2 S100A9 AQP9 TMEM158 BASP1 MS4A1 FGG RASGRP1 MXRA7 BPIFA1 IL7R LBH ELOVL5 FTH1 CEP15 HBD SFTPA2 SERPINE2 GSPT2 DIPK1A MLPH IFIH1
TPST2 PENK STC2 IKZF1 SPIB PTK2B EREG CRYM RIPOR2 PRSS8 SMURF2 ARMCX1 SIKE1 NUPR1 ATP6V1D FKBP11 FIS1 C4BPA TRIP6 CST7 NDRG2 FOLR1 TLK2 PFN2 CTSD
KRT6A CD9 KLHL2 DEFA4 PSTPIP2 EMX2 IFITM2 CXCL13 LSM5 SLC26A3 APOBEC3B SLC5A6 IDO1 IFITM1 CEACAM8 TCTA RORA SFN UBE2L6 VEGFC SLC6A14 ANPEP ATP6V1F GABRP MSMO1
PLA2G7 PAX5 IFIT1 MYBL1 TIMP1 SH3BGRL KRT6B FXYD3 IFI6 CAPG PDPK1 AREG CYP4B1 RPS27L BBOX1 BPI VAV3 RUBCNL CSTA SERPINI1 SNCA DCT IFIT5 RFTN1 CXCL9
IPO13 ELF5 KMO STAT1 HLA-DQA1 IRAG2 CNN3 ADAT1 HLA-DOB ADAMTS1 BCAS2 DEGS1 NDUFB1 HAS1 NPC2 BAIAP2 KLK5 ARHGAP22 CD79A STK26 EPHA4 SELL MMP8 ACAT1 HSD17B12
CD84 SCGB2A1 GBE1 PRR7 GREM1 S100A14 ALCAM DNASE1L3 HSPH1 SPRED2 CCNB1IP1 CD8A P4HTM SLC25A14 CEACAM6 RND3 GPR18 MX1 POU2AF1 ODC1 NOTCH1 PADI2 PRAME NPY NT5E
ACP5 CIAO3 DMBT1 CDH1 EFHC2 PGAP3 ATP6V0A1 ABCC4 CLDN3 MAMLD1 GADD45A TPSAB1 TRIM37 TEX2 POLR2F CCL19 TP53I3 CSF2RB ITPKB SDC1 PNMT POMZP3 CLDN8 HACD2 FBXO34
QDPR FGR TNFRSF12A HERC6 CORO2B COL9A2 DNMT3A P2RX5 CRYL1 EPHX1 CYFIP2 GRB7 CD200 PPP1R7 CHI3L2 PIGR MYB SCGB1A1 ATP13A3 CXCL10 SWAP70 IPCEF1 CFB ZIC1 CAPN3
DNAJA3 CLDN4 NVL KLRB1 MAST3 DHCR7 GREM2 BCL2A1 CPA4 ADAMDEC1 XBP1 S100A2 ARPC4 PF4 ARL8B PMEL KDELR2 IL6R SHISAL1 KCNMA1 COX7A2 CALML5 GGH FXYD2

Link: https://ncbi.nlm.nih.gov/gene/4644
